Organism: Homo sapiens
Source: Enrichr library L1000 Kinase and GPCR Perturbations
Set type: genes differentially expressed after knockdown, knockout, mutation or overexpression of the named gene
Resource: https://clue.io/

Up-regulated or higher (300):
A4GALT, ABCD4, ACKR4, ACO2, ADAM18, ADAM22, ADAMTS6, ADGRB2, ADRB2, ANO3, ANXA11, AP3M2, ARB2A, ARHGAP28, ASCL3, ASMTL, ATP8B3, AVPR1A, BAALC, BCKDK, BLZF1, BPNT1, BRSK2, BTC, BTNL2,
C14ORF56, C1orf105, CACNG5, CAMK1G, CBFA2T2, CCDC170, CCDC87, CCHCR1, CCNK, CCZ1, CD1E, CDC37, CDC42EP3, CDKL5, CDO1, CDON, CEACAM8, CEP162, CEP290, CEP41, CFAP46, CFAP70, CFHR5, CHRNB4, CHRND,
CKB, CNOT2, CPA2, CRYBA2, CRYBB1, CSNK1D, CYP2A7P1, DBH, DCAF13, DDX3X, DDX51, DENND2B, DGCR6L, DKFZP434C153, DKFZP547G183, DNAH6, DNAH9, DNAI1, DOCK6, DPF3, DPP3, DUX4L8, ECM2, EFNA2, EGR3,
ELL2, ELOC, EMSY, EPCIP, EPOR, ESRRB, FABP6, FAM135A, FAM182A, FAM182B, FAM204A, FEM1B, FETUB, FGF8, FLJ13224, FLJ42627, FUT9, G3BP1, GABPB1-IT1, GABRB1, GABRB2, GAGE1, GALR2, GCM1, GCNT4,
GDPD5, GFI1, GJB3, GLE1, GMEB2, GPALPP1, GPR22, GPX5, GRAMD1C, GTF3C5, H2BC11, HBEGF, HCN4, HHLA1, HOXA2, HP, HR44, HS3ST1, HSD17B3, HYDIN, ICA1, IFNA21, IFNA5, IFNA7, IL12RB1,
IL19, IL21, IL26, INSL5, IRAK3, ITGA9, ITM2C, KAZN, KCNK13, KCNV1, KDM4D, KHDC4, KIAA0408, KIAA1654, KIF25-AS1, KIR2DL4, KIR2DL5A, KIR3DX1, KLF17P1, KLHDC2, KLHL35, KRTAP2-4, LAMC2, LDLR, LLPH,
LNPEP, LOC100093698, LOC100272228, LOC100507164, LOC220077, LOC92249, LRRC36, LRRC37BP1, LUZP4, MADCAM1, MAGEC3, MAN2C1, MAP7D3, MDM2, MED12, MEP1B, MFAP1, MGC2752, MGC2889, MIEF1, MLXIP, MMP27, MOB1A, MOGAT2, MORC2,
MRPS14, MSH3, MTERF4, MTNR1A, MUC13, MYB, MYO3A, N4BP1, NAA60, NABP1, NADK, NCR1, NEDD4L, NEK1, NOP14-AS1, NOTCH3, NPR2, NPR3, NR2E1, NR2F6, NYX, OR10H2, OR11A1, OR1E1, OR2J3,
OR2S2, OR7E19P, OSBPL7, P3H3, PCDHA2, PDZD7, PGLYRP4, PIP5K1B, PLCH1, PLN, PMCH, PPP4R3B, PRDM5, PREX2, PRKG1, PSCA, PSG11, PSG3, PSG7, PTEN, PTPN21, RAB11FIP3, RDH8, RECK, RFX1,
RGS12, RGS7, RPE65, RRP7A, SATB1, SCUBE3, SDC4, SETDB1, SGCD, SHC3, SIM2, SLC12A4, SLC19A4P, SLC30A4, SLC34A1, SLITRK2, SNCAIP, SPAG8, SPAM1, ST20, STXBP5L, SULT1E1, SYNPO, TAAR5, TAB2,
TAF13, TAF9B, TAS2R10, TAS2R14, TAS2R3, TCF20, TCIRG1, TEC, TEKT2, TEX28, TGFBRAP1, TH, THPO, TM4SF5, TMCO6, TMEM143, TMEM8B, TMSB15A, TONSL, TRAF3IP2, TRAP1, TREM1, TRIM31, TSEN2, TSFM,
TTC22, TXNRD1, UBE2D3, UBE2Q1, ULBP1, UPK2, URI1, USP29, USP39, UTP25, VEGFA, VPS33B, WDR19, WDR41, WWP2, XIAP, XPNPEP1, ZBTB33, ZFAND5, ZFP30, ZNF141, ZNF200, ZNF215, ZNF287, ZNF778

Down-regulated or lower (300):
ABCB9, ABCC2, ABHD14A, ACADS, ACAT2, ADGRD2, AGMAT, ALDH1A2, ALKBH4, ALOXE3, ANAPC13, ANGEL2, ANKRD26, ANKS1B, APBB1, APBB2, APEX1, ARGLU1, ARMC6, ARPP19, ARRB2, ATG16L1, ATP5MG, ATP6V0A2, ATP8B2,
ATXN7L1, B3GAT3, B4GALT2, C14orf93, C1QBP, CACNA1S, CACNG1, CASKIN2, CASQ2, CBLB, CCDC57, CCDC9, CCR6, CD24, CDKN2B, CDKN2D, CEBPZ, CELF1, CHD1, CHRD, CHST8, CLCN1, CLIC1, CMKLR1, CNNM1,
COA1, COQ10B, CPLX2, CPNE7, CPOX, CREB3, CSRP3, CT55, CTDP1, CTSS, CYP11B2, CYP19A1, CYTH1, CYTH4, DAG1, DARS2, DBNDD1, DDB2, DDO, DNAAF1, DNAJB4, DNAJC16, DOCK1, DOHH, DPYSL4,
DRC4, DZANK1, E2F8, EDNRB, EIF2B1, EIF4EBP1, ELOA, ELP1, EMC1, EML3, ENDOU, ENTPD2, ESRRA, EXOSC2, FABP2, FAM110D, FANCC, FBXL2, FBXO40, FCHSD2, FGF17, FLJ11710, FLT3LG, FMR1, FOLR2,
FRS3, FSTL4, FXYD7, GDI1, GDNF, GFRA2, GLRX5, GLTP, GNL3LP1, GOLGA2P5, GPATCH3, GPATCH8, GPR137B, GRB10, GTF2A1, GTF2H4, GUCA1B, GZMH, HBE1, HIVEP3, HJURP, HLA-DMA, HMGN2, HOMER1, HOXC13,
HOXD9, HRH1, HSD17B14, HTR1D, HUNK, IAPP, IGH, IGKC, IGLL3P, INPP5B, INTS6, IQSEC1, JMJD1C, KCNA3, KCNA4, KCTD2, KIFBP, KLHDC4, KLHL18, KLHL27, KRI1, LAX1, LHB, LILRB1, LIMK1,
LOC254896, LOC730227, LSM5, LYN, MAK, MAP6D1, MBD3, METTL5, MEX3D, MINAR1, MKRN3, MRM1, MTCH2, MTERF1, MTF1, MVB12B, MXD3, MYCBP2, MYF6, MYOZ1, NDUFA2, NIPA2, NKRF, NOD2, NPAS1,
NPPA, NRP2, NUBPL, NUDC, OAT, OGFR, OGG1, OLR1, ORMDL2, OSBPL10, PDCD6IP, PECR, PFN1, PGRMC1, PHB2, PKM, PLA2G3, PLGRKT, PLS1, PLSCR1, PLXNC1, PNMA2, PODXL2, POLQ, POLR2C,
PPP2R5B, PRDX1, PRKAG1, PRR16, PSMB6, PSMD12, PTGDR, RABL3, RANBP6, RASSF1, RBBP5, RBMX, RCE1, RCN2, RDX, RIN1, RIT1, RMND5B, RNF126P1, ROM1, RPL12, RPL13P5, RPL24, RPL26, RPP40,
RPS13, RPS17, RPS20, RPS24, RPS29, RRM2, RTEL1, SCGB1D2, SCNN1G, SETD4, SHISAL1, SIRT1, SLC22A4, SLC25A16, SLC25A6, SLC5A5, SMARCD1, SMNDC1, SNPH, SNX5, SOCS3, SOX4, SP110, STOML2, STRADA,
SULT4A1, SUMO2, SURF2, SVIL, TBX6, TBXAS1, TCF3, TCL1B, TFEB, TGFA, THOC6, THOP1, TLE6, TLN2, TLR1, TLR8, TMEM160, TMEM243, TOP3B, TRAPPC3, TRBC2, TRIM14, TRIM3, TRMT5, TSPYL2,
UBA52, UBE2D1, UBOX5, UBXN6, UQCRC1, USP15, USP32, UTP20, VSIG10, VWA7, YBX3, YKT6, YWHAZ, ZBP1, ZBTB32, ZBTB7A, ZC4H2, ZCWPW1, ZNF107, ZNF174, ZNF609, ZNF646, ZPR1, ZSWIM8, ZWINT

Gene list: LPAR1 knockdown 96h A549
